Organism: Homo sapiens
Source: CytoSig, expression response to cytokine treatment

Most responsive genes, best first:
Up: GBP2, IFIT3, STAT1, IRF1, NMI, TAP2, C1R, LAP3, IFIT5, C1S, PLSCR1, ERAP2, IFIT2, SAMHD1, STAT2, IFITM3, BTN3A2, PSMB8, DDX58, BTN3A1, IL18BP, CTSO, PARP12, CASP4, LGALS3BP, PSMB10, TAPBPL, TRIM14, NAMPT, TRAFD1, LY6E, MT2A, CASP7, TAPBP, RNF19B, PML, MVP, EIF2AK2, IRF9, VAMP5, DRAM1, PSMA3, RCN1, CD47, RIPK2, HLA-F, ADAR, SOCS3, B2M, RBCK1, PPA1, STX17, C1RL, DNAJA1, PSMA4, RAB27A, CEBPD, OTUD4, PTGS2, FAM111A, IRF2, OGFR, NAPA, STOM, CDC25B, NDUFA9, GLRX, IFNAR2, GLUL, SAT1, MAF, BAZ1A, IGFBP4, SLC12A7, RNF114, MAX, SLC50A1, APOBEC3C, SUSD6, CALCOCO2, SLC25A28, DUSP3, MT1F, SCML1, PSMA2, WSB1, RMDN3, NUCB1, MYCBP2, DENND5A, TDRD7, BAK1, MT1X, CASP8, MSRB1, RPS6KC1, ATP10D, GUK1, MYD88, DYNLT1, TMEM62, EGR1, ELF4, CUL2, NRIP1, PDE4DIP, TRIM26, CMAHP, MOB1A, SERPINB1, MUC1, RGL1, LYN, NSMCE4A, IRF7, BLZF1, ATP8A1, SCYL3, AASS, GTPBP1, PAK1, TNFAIP2, LIPT1, TNFAIP3, ZFP36, RIPK1, CPT1A, RBMS1, ERP44, MCL1, ARNTL2, FAM135A, HK1, POMP, PARP8, BAZ2A, ADA, PIP4K2A, KDM7A, SMARCD3, MTHFD2, CNDP2, DECR1, GADD45B, IFI6, PSMB2, CIR1, HEG1, DPYD, PIGA, PRPS2, AGPAT3, MAN2A1, SLC35F6, LRCH1, B4GALT5, HSPA5, INSIG1, LARS2, DNAJC1, GTF2B, PANX1, TRIM44, PHC3, COG5, CDKN1A, AFF1, ART3, USP33, ZNF292, C12orf4, SETX, SERPINB8, ANKFY1, RALB, SELPLG, HMGCS1, TICAM1, USO1, TAX1BP1, VPS54, STX12, C6orf62, RNF115, TBK1, SPG11, PSMG2, PRNP, EDEM1, FOXN2, TRAF5, PLEKHF2, PSMA1, UTRN, N4BP1, TRIP4, SIAH2, MDK, EPB41, AIDA, EDEM2, MSL3, LMTK2, THEMIS2, XPO6, HYOU1, RBM7, CAST, SNX16, MCCC2, TMSB10, POLR3D, SOS1, DDX23, DIAPH2, YIPF1, SLC33A1, MBD5, STK3, TWF2, SLC12A4, PARP4, SCPEP1, XIAP, ZNF267, TXN, LYRM1, ADPRM, VCPIP1, CEP162, SPCS3, TAF1A, MAP3K7CL, CSRNP2, NECAP1
Down: SPAG5, TNFRSF10D, CXCR4, IER3, DPP4, GSTM3, PLEKHA5, PPFIBP1, TBC1D4, FRY, FLNB, RAB30, GSTM1, FAM171A1, REPS2, TBC1D8, ATP2B1, PECR, NT5DC2, FYN, PSD3, CTSV, CYP1B1, FOXO1, TSPAN13, MAGED2, NQO1, QPCT, PON2, TMEM168, TRAM2, FNBP1L, ITGAV, CBX5, ACAA2, HACD1, BICC1, JADE1, PEA15, IMPDH2, PCYOX1, PCBP4, RAB11FIP1, PHTF2, GADD45A, PHYH, EXTL2, ANKH, RMND5A, CSRP1, TMEM14A, CD59, CHD3, ESYT1, ABAT, TSPAN7, TGFBR1, AKR1B1, KCTD3, THBS1, CLK4, NMT2, RASSF4, SLC29A1, ENC1, ITM2C, VAT1, CDC37L1, VPS13A, TMCO3, SRSF8, NT5DC3, HGSNAT, SERPINF1, PFKM, HMGB3, TMEM106C, AKR1C3, PRKACB, AFAP1, MICAL2, FBXO9, CARHSP1, ARMC9, CTDSPL, PCMTD2, SWAP70, IMPA2, SMYD3, GPX7, TPM1, HACD3, SOX4, SAC3D1, FABP3, LRPAP1, ADK, PRPF39, AKR7A2, RHOB, TUBG2, PRR11, ALDH3A2, APMAP, TBL1X, DUSP1, CD151, CYP2R1, MRTO4, MGAT4B, CCNB1IP1, PDPR, PRDX2, MBIP, CTSH, SIK2, UAP1, ATP2B4, ZFP30, LMCD1, LGALSL, TSPYL4, CHKA, STK39, TOB1, GSTA4, SREK1, LTA4H, ANKRD36B, MOSPD1, ASNSD1, AGBL5, LFNG, B4GALT6, RCAN3, CDC20, FKBP14, SLC16A1, EIF4B, RAMP1, NR1D2, TMEM161A, GEMIN4, KDELR3, SDC4, POR, UXS1, ARL4C, SKP2, GOLIM4, POGLUT1, ORC6, SPATS2, ITGB5, MTMR12, GLT8D1, ODC1, TMED3, KAT6B, CALU, SFXN3, MAMLD1, KLHDC3, HLF, XYLT1, ALDH5A1, PLCG1, CLN8, RGS2, SRSF6, DCAKD, ATF4, TNFSF4, ICMT, LSM4, ITSN1, TSPAN3, THBS4, MAGEH1, TXNL4A, TMEM45A, PKD2, IER5, STX2, NPR2, LRRC1, SLC29A3, FAHD2A, VCL, DLEU1, TTC13, KLC2, MRPS2, RAPGEF6, LMNA, RBM4B, COLGALT1, PLTP, NUSAP1, ITPKB, IFT52, CDKN2B, UPF3B, PGM1, DGKA, HNRNPH1, GID8, ATRN, PHF10, EMC8, MYH10, ALDH9A1, AHI1, HDAC2, APH1B, UGGT2, COX7C, SLC39A7, PDZD8, HSDL2, ADI1, GPX3, CKB, BCL7A, SMC5, ZNF767P, NET1, CDC14A, ACTN1, ABHD4, PIGK, ANKRD11, TFDP2, FBXO21, INSR, CSPP1, HYAL2, TIMM13, ACSL1, SERTAD2, SEPHS1, GPSM2, DSTN, ZWINT, APPL2, MRPL34, COG2, SLC3A2, CHD1L, KCNMB4, CIAO1, DNAJC9, EXO5, USP22, CAD, CYFIP2, PITPNC1, FLNA, IFT74, GAMT, CD320, ABCD3, PNMA1, RARA, SRPRB

Cytokine: IL27